Organism: Homo sapiens
Source: Enrichr library LINCS L1000 Chem Pert Consensus Sigs
Set type: genes differentially expressed after treatment with a drug or compound
Resource: https://maayanlab.cloud/sigcom-lincs/#/Download

Up-regulated or higher (248):
ACTA2, ADK, AIMP2, AK4, ALDH3A1, ANXA11, ANXA5, AOC1, AP1S2, AQP3, ARF4, ATP6V1D, ATRAID, B3GNT2, BAMBI, BHLHE41, CAPG, CAST, CCDC6, CCL20, CD200, CD3D, CD52, CD9, CDH2,
CDH3, CEACAM6, CEP55, CETN2, CFAP20, CFLAR, CHD7, CHI3L1, CHIT1, CIAO2B, CKS2, CNN1, COQ2, COX5B, CRIP1, CRIP2, CRISP3, CST3, CTSS, CTSZ, CXCL5, CXCL8, CYBB, CYCS, DAZAP2,
DCXR, DEFB1, DNAJC9, DRC9, DUSP2, DUT, EAPP, ECHDC2, EDEM3, EFNB2, EHF, EIF1AY, EIF4A3, ELP5, EML4, EMP1, ENC1, ENDOD1, EYA2, F8, FBP1, FCGR2B, FOLR1, FOSB, GABARAPL2,
GADD45B, GALNT1, GALNT12, GALNT3, GASK1B, GATA6, GGH, GNAS, GPM6B, GPR65, GPX3, GSAP, GSTT1, GYG1, HACD1, HACD3, HAT1, HDGFL3, HERC6, HIPK3, HIVEP2, HLA-A, HLA-DPA1, HOPX, HSPA8,
ID1, ID3, ID4, IFI44, IFI44L, IFI6, IFITM1, IFITM3, IFRD1, IFRD2, IL1RN, IL2RB, IRF1, KCTD12, KDM3A, KLF2, KLF9, KLK11, KRT18, LAMP3, LAP3, LCN2, LEF1, LGALS3, LGR5,
LMO4, LTA4H, LY6D, LYST, LZTS3, MAL, MAMLD1, MAP1LC3B, MGAM, MICAL2, MLF1, MMP12, MRPL33, MRPS16, MS4A6A, MT1E, MT1F, MT1H, MT1HL1, MUC16, MXRA7, NDUFB5, NEBL, NHERF1, NIP7,
NKX3-1, NPC2, NQO1, NR1D2, NR4A2, NRIP3, NUSAP1, OAS1, OAS2, ODC1, OSER1, OXSM, PCNA, PDHX, PELI2, PER2, PFKL, PFKP, PHYH, PI3, PIGP, PLBD1, PLEKHB1, PLOD2, PLSCR1,
PNO1, POLR2I, PTBP3, PTTG1, PTX3, QKI, QPCT, RAB11FIP1, RAP2A, RARRES1, RBP1, RGS4, RHOB, RHOBTB3, RNF167, RNH1, RPIA, RPL39L, RRAGD, S100A10, S100A2, S100A7, S100P, SAMHD1, SATB2,
SCD, SCEL, SCP2, SH3YL1, SLC2A3, SMAGP, SMC2, SNRPB, SOX9, SPATS2L, SPCS1, SPOCK2, SPRR3, SPRY2, SRGN, SUCLG2, SULF1, SUMO3, TACSTD2, TAF7, TARBP1, TBXA2R, TCEAL1, TCFL5, TFPI2,
TGFBR2, TGM2, TLR4, TM4SF1, TM6SF1, TMEM14B, TMEM38B, TMOD3, TNFAIP2, TNFAIP3, TRIB2, TRIM29, TSPAN6, TSPO, TUBA4A, UBE2E3, VCAN, WT1, YBX3, YIPF5, ZBTB10, ZBTB38, ZEB2

Down-regulated or lower (245):
ABCC5, ABCG1, ABHD3, ABHD6, ACADVL, ACOT9, ADAP2, ADCY9, ADGRG2, AFF1, AKR1C1, AKR1C3, ALOX15B, AMDHD2, ANKRD11, APOD, ARHGAP29, ARID1A, ARMCX2, ARNT2, ATP2A3, BCHE, BHMT2, BMS1, BRD4,
C4BPA, CA12, CAMSAP2, CAV1, CCDC86, CCP110, CD248, CD36, CD40, CDC25B, CELSR1, CFH, CGA, CISH, CLCN7, CNPY3, COL14A1, COL15A1, COL3A1, COL4A2, COL4A5, CPS1, CRKL, CTSA, CXCL14,
CYP26B1, DAAM2, DAPK1, DAXX, DCK, DCLK1, DEGS1, DLC1, DLD, DNAJA3, DOCK9, DST, DYNC1H1, E2F2, EEF1A2, EHD2, ELAC2, ENPP1, ENPP2, ERVMER34-1, EXT1, FADS2, FADS3, FAM110B, FAM13A,
FARP1, FBLN1, FBXW12, FGFR2, FKBP4, FLNC, FNBP1, FOXF2, FZD2, GAL, GNG12, GPNMB, GPR88, GSTA1, GULP1, HCFC1R1, HMGCS1, HNRNPA1, HOMER2, HOXC10, HOXC6, HSD17B2, HUWE1, IGF2BP3, IGSF3,
INA, INPP4B, IPO13, ITIH5, KMT2A, KRT15, LAMA4, LAMB1, LAMB3, LDB1, LPAR1, LPCAT1, LRRFIP1, LTBP4, MAF, MAGEA3, MAST2, MAT2A, MERTK, MEST, MET, MFAP2, MFAP4, MGLL, MGRN1,
MITF, MN1, MTCL1, MTUS1, MUC5B, MXRA5, NAT1, NAV2, NBEA, NBPF10, NDE1, NELL2, NIT1, NKTR, NOTCH2NLA, NPY1R, NTRK2, NVL, NXN, OLFM1, OLFML2B, OSR2, PATJ, PCDH17, PCOLCE,
PDGFRL, PGRMC2, PHKA2, PI4KA, PIAS3, PIEZO2, PIK3C2B, PIK3CA, PLAC8, PLCG2, PLEKHA5, PLXDC1, PLXNB2, PLXNC1, PLXND1, PPBP, PPOX, PPP1R1A, PPT2, PRKAR2B, PRSS12, PTHLH, PTPRZ1, PWP1, PXDN,
RAB40B, RAPGEF5, RBM26, RBM6, RBPJ, REEP1, RET, REV3L, RFTN1, RGL1, RGS13, RGS5, RND3, RRBP1, RREB1, RTN2, RUFY3, SASH1, SCGB1D2, SCGB2A1, SCGB2A2, SCUBE2, SDF2L1, SDHA, SEC14L1,
SEC62, SELENOP, SFTPB, SFTPC, SHC1, SIL1, SKP2, SLC1A1, SLC7A8, SLIT2, SLIT3, SMC1A, SOCS1, SPON2, SRRM2, SRSF4, STAB1, STIMATE, SWAP70, SYBU, SYT1, TACC2, TBC1D8, TCF4, TCF7L1,
TENT4A, TERF1, TFAP2C, TFF1, TFF3, TIAM1, TIMP1, TMT1A, TNNT1, TPBG, TRPM4, TSPAN13, TUBA1A, UBA1, UCP2, ULK1, VNN1, ZFHX4, ZNF395, ZNF532

Gene list: Exherin
